Organism: Homo sapiens
Source: Enrichr library L1000 Kinase and GPCR Perturbations
Set type: genes differentially expressed after knockdown, knockout, mutation or overexpression of the named gene
Resource: https://clue.io/

Up-regulated or higher (300):
A4GNT, AAK1, ABCA2, ABCC1, ABCD1, ADPRH, ADRA1A, ALX3, ANKRD26, AQP6, ARHGEF12, ARMCX4, ATP10A, AVP, B3GALT2, B9D2, BPY2, BRSK2, BSN, BTN2A1, BTN2A3P, BTNL2, C13ORF41, CA5B, CABP1,
CACNA1G, CADM3, CAMKV, CAPN10, CASS4, CC2D1A, CCDC30, CCDC33, CCDC82, CDC42BPA, CDC42EP2, CDH8, CDK5R1, CDYL, CEBPB, CELF3, CEND1, CEP104, CFAP74, CHRNB3, CHST10, CMKLR2, CNGB1, CNKSR2, CNTN2,
COLQ, CPLANE1, CPNE6, CREBBP, CRH, CRHR1, CRX, CTDSPL, CTIF, CYP2U1, DAB1, DCHS2, DELEC1, DIAPH2-AS1, DLGAP1, DMWD, DNAAF8, DNAH2, DNAJC16, DNAJC28, DNAJC4, DOCK5, DRC8, DST, DTNA,
EDN2, ENGASE, EPS15L1, EPS8L1, EPS8L2, ESRRA, EVI5, EXOC7, FAT1, FBXL18, FBXO41, FBXO42, FETUB, FGF12, FKRP, FMO6P, FRMPD4, GAS8-AS1, GDF11, GFM1, GHSR, GLP1R, GLRA1, GNAO1, GNAT1,
GOLGB1, GON4L, GPATCH8, GPR135, GPR3, GPR75, GRIN2C, GRK4, GRM1, GRM5, GRM7, H2BC11, H2BC13, H2BC3, HECTD4, HES2, HHIPL2, HNF4A, HOXA2, HR44, HSPA12A, HUWE1, IDUA, IFNA21, IFT27,
IFT54, IL1RAPL1, IL1RAPL2, IL2RA, INE1, INSRR, INTS3, IQSEC2, ITSN1, ITSN2, KATNIP, KCNAB3, KCNB1, KCNC1, KCNE1, KCNIP2, KCNJ14, KCNJ4, KCNJ9, KCNQ3, KDM4A, KIAA0319, KRT37, KRT38, L3MBTL1,
LAMA1, LAMTOR2, LARGE1, LCOR, LDHAL6B, LIMK1, LINC00588, LINC01558, LOC100130354, LOC100134713, LOC100507164, LOC730227, LPAL2, LRP6, LRRC23, MAL, MAN1A2, MAP3K9, MAPK8IP2, MAPKBP1, MAST2, MAU2, MCF2, MDM2, MED31,
MEGF8, MINK1, MTF1, MTOR, MUSK, MYL7, MYO7B, NCDN, NCR1, NEU2, NIPAL3, NME5, NMT1, NOP14-AS1, NPHP4, NPR2, NR5A1, NSUN7, NTN3, NTNG1, OR10H3, OR1F2P, OR2F1, OR2H2, OR2J2,
OR7A17, OR7E19P, P2RY4, PACC1, PACRG, PAFAH1B2, PCDH11Y, PCDHGA9, PCDHGC3, PDE6H, PDPK1, PDZD7, PHF14, PHF20L1, PIDD1, PIK3R4, PITPNA, PKNOX1, PLAAT2, PLEKHH3, PPBPP2, PPFIA2, PPFIA3, PRAMEF10, PRDM2,
PRKAG2, PRKN, PSG11, PSG4, PTCH1, RAB3GAP2, RAB40A, RAD21L1, RFPL1S, RFX3, RGS11, RGS6, RHBDL1, RNF32, RNF40, RNF8, RPL37, SCN2B, SCNN1D, SLC12A4, SLC16A8, SLC19A4P, SLC1A2, SLC25A14, SLC2A4,
SLC6A20, SLC9A5, SOX2, SPATA6L, SPIN2A, STAMBP, STK38, SUN1, SUPT7L, TAOK2, TAS2R16, TECTA, TK2, TLL2, TMC7, TMEM120B, TMEM127, TMEM59L, TMPRSS15, TNP2, TNR, TRIM26, TRIM62, TRIP11, TRPC3,
TRPM1, TSC22D2, TTC9, ULK4, URB1, VENTXP1, VPS13B, WDR44, WNT6, YIPF4, ZCCHC4, ZFTRAF1, ZNF221, ZNF225, ZNF335, ZNF419, ZNF507, ZNF613, ZNF701, ZNF749, ZNF79, ZNF81, ZNF862, ZSCAN32, ZXDB

Down-regulated or lower (300):
ABCD4, ACADS, ACTR5, ADSL, AFF3, ANAPC15, ANKRD2, ANXA2, AP3S2, AP5S1, ASMT, ATAD3A, ATAD5, ATP1B4, BCL7C, BPNT1, BRCA2, BRF1, BUB1, C10orf95, C1orf174, C1QBP, CA5A, CACFD1, CACNA1S,
CACNB1, CACNG1, CASP2, CCDC134, CCIN, CCNB2, CCNT2, CDC25B, CDC25C, CDK7, CDT1, CENPI, CENPM, CEP72, CFL1, CHAD, CHERP, CIB2, CNOT9, COL19A1, COLGALT1, COMMD4, COTL1, CPN1, CRYGA,
CSNK1G1, CWF19L1, DCLRE1B, DDX19A, DDX28, DHRS7B, DHX38, DIO3, DNPEP, DPM2, DRG2, DSN1, DTYMK, DVL2, ECH1, EDC3, EDRF1, EEF1A1, EIF4EBP1, EIF4G2, EIF5, EMC8, ENTPD2, ERCC6L, EWSR1,
EXOSC1, EXOSC2, F2RL3, FAM66D, FANCA, FASTK, FASTKD2, FASTKD4, FKBP15, FLCN, FSHR, FSTL4, GDNF, GEMIN7, GIT2, GJA8, GNL3LP1, GNPDA1, GNPTAB, GOLGA1, GOLGA8G, GRN, GTF2E2, GTSE1, GUCA1B,
HGH1, HHLA2, HIRIP3, HJURP, HNRNPA1, HROB, HS1BP3, HSD17B3, HSPA1A, HUS1, HYAL2, ID2B, IGFLR1, IGLV6-57, IL36R, JAK3, KATNA1, KDM1A, KDM4D, KIF20B, KIF22, KIF2C, KLHL1, KLHL22, KRTAP2-4,
LIG3, LMAN2, LMO1, LMTK2, MATN1, MCAT, MELK, METTL17, MIR600HG, MKRN7P, MOS, MRPS12, MTERF4, MUTYH, MYEF2, MYF6, NAGLU, NCAPG, NCAPH, NCAPH2, NELFB, NFX1, NGLY1, NKX6-1, NME1,
NOC4L, NOP56, NOVA2, NR2F6, NRAP, NRBP1, NRDE2, NUBP2, NUP188, NUP214, NUP43, NUP54, OPN1SW, OPRM1, OR7E24, OSGEP, OSM, OXA1L, P2RX2, P2RY1, PAPOLB, PART1, PAX1, PCBD1, PCIF1,
PFN1, PHC3, PHLDB1, PHOX2A, PHTF2, PIGA, PIGO, PITPNM3, PKD2L1, PKMYT1, PLA2G2E, PLD1, PLK4, POLDIP3, PPIA, PRPS1L1, PRSS23, PTGDR, RALY, RANGAP1, RBBP4, RBBP9, RBL1, RBM26, RHO,
RINT1, RNF31, RPL19, RPL21, RPL23A, RPL27, RPL30, RPL32, RPL39, RPL41, RPL7A, RPL9, RPLP0, RPLP1, RPN1, RPS10, RPS12, RPS13, RPS14, RPS15, RPS15A, RPS18, RPS23, RPS24, RPS27,
RPS2P45, RPS3A, RPS4X, RPSA, RTEL1, S100A5, SCLY, SCNN1G, SGF29, SHPK, SIVA1, SKA1, SLC18A1, SLC6A11, SLC9A3, SMG6, SNRPA1, SOAT2, SOCS3, SPAG11A, SPAG5, SPECC1L, SPR, SSR2, SSTR1,
STIL, SUPT5H, SURF1, SURF2, TAB1, TAF6, TAF9B, TAFAZZIN, TBX6, TFEC, THAP11, THOC5, TIMELESS, TMCO1, TMEM11, TMEM208, TMEM94, TMEM97, TMOD2, TOP3A, TOP3B, TPSG1, TPX2, TRAIP, TRIM14,
TRMO, TRMT61A, TROAP, TTC31, TTK, TUBAL3, TUBGCP2, TWF2, U2AF2, UBE2D4, UBXN1, UPK3A, UQCC1, URM1, USP22, USP49, WDR25, WDR59, WDR62, XPO4, XRCC6, ZIC4, ZNF205-AS1, ZNF280B, ZSCAN5A

Gene set: NR2F1 knockdown 96h A549
